Organism: Homo sapiens
Source: Harmonizome dataset LINCS L1000 CMAP Chemical Perturbation Consensus Signatures
Set type: small molecule perturbation
Association: gene-small molecule associations by differential expression of gene following small molecule perturbation
Measurement: gene expression by L1000 assay

Increased expression (1):
MCOLN1

Decreased expression (2):
TUBB6, CDC20

Set: BRD-K65643278
